Organism: Mus musculus
Source: BioGRID ORCS
Library: CRISPRn targeted mouse library (Liu, 2020) (CRISPRn, knockout, Cas9)
Format: Pool, negative selection
Genes scored: 566
Analysis: MaGeCK
Hit criterion: Score.1 (p-Value) < 0.05 AND Score.2 (FDR) < 0.05
Study: Liu X (2020), PMID 32355287

Hits (43):
- Lig1 (ligase I, DNA, ATP-dependent): p-Value 4.96e-06
- Fancb (Fanconi anemia, complementation group B): p-Value 4.96e-06
- Fancm (Fanconi anemia, complementation group M): p-Value 4.96e-06
- Fancg (Fanconi anemia, complementation group G): p-Value 4.96e-06
- Mus81 (MUS81 structure-specific endonuclease subunit): p-Value 4.96e-06
- Chd1l (chromodomain helicase DNA binding protein 1-like): p-Value 4.96e-06
- Mcm9 (minichromosome maintenance 9 homologous recombination repair factor): p-Value 4.96e-06
- Polb (polymerase (DNA directed), beta): p-Value 4.96e-06
- Eme1 (essential meiotic structure-specific endonuclease 1): p-Value 4.96e-06
- Fancl (Fanconi anemia, complementation group L): p-Value 4.96e-06
- Fancc (Fanconi anemia, complementation group C): p-Value 4.96e-06
- Fancf (Fanconi anemia, complementation group F): p-Value 4.96e-06
- Ube2t (ubiquitin-conjugating enzyme E2T): p-Value 2.48e-05
- Xrcc2 (X-ray repair complementing 2): p-Value 4.47e-05
- Rad54l (RAD54 like (S. cerevisiae)): p-Value 5.46e-05
- Pcna (proliferating cell nuclear antigen): p-Value 8.44e-05
- Abraxas1 (BRCA1 A complex subunit): p-Value 9.43e-05
- Esco2 (establishment of sister chromatid cohesion N-acetyltransferase 2): p-Value 0.000194
- Fanca (Fanconi anemia, complementation group A): p-Value 0.000283
- Lig4 (ligase IV, DNA, ATP-dependent): p-Value 0.000283
- Atm (ataxia telangiectasia mutated): p-Value 0.000333
- Cdca5 (cell division cycle associated 5): p-Value 0.000471
- Ruvbl1 (RuvB-like AAA ATPase 1): p-Value 0.00061
- Msh2 (mutS homolog 2): p-Value 0.00072
- Mdc1 (mediator of DNA damage checkpoint 1): p-Value 0.000799
- Parp2 (poly (ADP-ribose) polymerase family, member 2): p-Value 0.000809
- Ipo7 (importin 7): p-Value 0.000809
- Pole2 (polymerase (DNA directed), epsilon 2 (p59 subunit)): p-Value 0.00107
- Xrcc1 (X-ray repair complementing 1): p-Value 0.00117
- Snrpe (small nuclear ribonucleoprotein E): p-Value 0.0012
- Exo1 (exonuclease 1): p-Value 0.00126
- Rbx1 (ring-box 1): p-Value 0.00129
- Rad51ap1 (RAD51 associated protein 1): p-Value 0.00149
- Smc3 (structural maintenance of chromosomes 3): p-Value 0.0018
- Rpl13a (ribosomal protein L13A): p-Value 0.00245
- Faap100 (Fanconi anemia core complex associated protein 100): p-Value 0.0025
- Helq (helicase, POLQ-like): p-Value 0.0025
- Fanci (Fanconi anemia, complementation group I): p-Value 0.003
- Ruvbl2 (RuvB-like AAA ATPase 2): p-Value 0.0031
- Rnf168 (ring finger protein 168): p-Value 0.00311
- Pold1 (polymerase (DNA directed), delta 1, catalytic subunit): p-Value 0.00316
- Mcm8 (minichromosome maintenance 8 homologous recombination repair factor): p-Value 0.00354
- Fancd2 (Fanconi anemia, complementation group D2): p-Value 0.00372

Screen: Decreased resistance to drug in CH12F3, ABT-888 5 µM
The authors combined chemical screens using 36 DNA-damaging compounds with targeted CRISPR knockout screens focused on 414 DNA repair genes in the mouse CH12F3 lymphoma cell line.
Cells: CH12F3 (Lymphoma Cell Line)
Setup: Drug Exposure, 12 Days, ABT-888 5 µM
Phenotype: response to chemicals
